Organism: Homo sapiens
Source: Enrichr library LINCS L1000 Chem Pert
Set type: genes differentially expressed after treatment with a drug or compound
Resource: https://clue.io/

Up-regulated or higher (88):
CCNC PTMA CHML AP1S1 RREB1 CHAF1B SERPINB13 RAD50 STIMATE NR0B2 MPC2 PIN1P1 BCL7C SOD2 PHGDH SLC38A7 POLG2 PPP1R14B AMOT C5 CNGB3 LDAH RPA1 ZNF586 PPP2R5D
SRCAP FSCN1 TM4SF1 SLC38A6 SLC29A1 PODXL NAV2 SPPL2B PTPRC FNBP1 AKAP9 AURKA LOX RIMS2 IGHM PKLR SLC30A10 RFPL2 SPINK2 SLC25A4 RPL39L SQLE NREP NPEPL1 PLXNA1
VEGFA ARSD RPL18 ARHGDIA NR4A2 BSPRY ATP1B1 SLC3A2 PRX RNH1 BCL7A RITA1 NQO2 SSTR3 PLSCR2 CRK POLR3F BMP8A BEX4 KRT34 IGF2R RFX1 PLXNB1 CFLAR MTMR7
SIKE1 MYBL2 MELK SRPK3 SRC RASL12 SOX11 IDUA REEP4 DICER1 NOP14-AS1 CCND2 HSP90B1

Down-regulated or lower (32):
ADAMTS7, ADCY2, AFM, AGK, AMDHD2, AP1M2, ASS1, ATP2C1, ATP6V0E2, BEND5, BHLHE40, BMP7, CALU, CAPNS1, CARMIL1, CCL17, CUL4B, ELAVL1, FAM149B1, ITGB3, ITIH4, KLK8, NR2F6, PNLIPRP2, PPP1R17,
PRKAR1B, ST3GAL6, TNIP1, TPI1, WWC2, ZWILCH, ZWINT

Gene list: CPC006 HCC15 6H-geldanamycin-10.0
